Ligustrazine_SW 1271
Homo sapiens, Harmonizome dataset Tahoe Therapeutics Tahoe 100M Perturbation Atlas

Ligustrazine perturbation in SW 1271 cell line (Tahoe Therapeutics)

Set type: drug perturbation
Association: gene-drug perturbation associations by differential expression of gene following drug perturbation
Measurement: gene expression by RNA-seq

Increased expression (100):
- NUP58 (nucleoporin 58)
- ZNF292 (zinc finger protein 292)
- HNRNPU (heterogeneous nuclear ribonucleoprotein U)
- NAP1L1 (nucleosome assembly protein 1 like 1)
- HILPDA (hypoxia inducible lipid droplet associated)
- CHD1 (chromodomain helicase DNA binding protein 1)
- HSP90B1 (heat shock protein 90 beta family member 1)
- CKAP5 (cytoskeleton associated protein 5)
- ECT2 (epithelial cell transforming 2)
- HSP90AB1 (heat shock protein 90 alpha family class B member 1)
- HELZ (helicase with zinc finger)
- CEP250 (centrosomal protein 250)
- KDM6A (lysine demethylase 6A)
- MYH9 (myosin heavy chain 9)
- SLC2A3 (solute carrier family 2 member 3)
- DTNA (dystrobrevin alpha)
- OLA1 (Obg like ATPase 1)
- PHC3 (polyhomeotic homolog 3)
- SEC23A (SEC23 homolog A, COPII component)
- RANBP9 (RAN binding protein 9)
- RBM33 (RNA binding motif protein 33)
- NUP153 (nucleoporin 153)
- PTCD3 (pentatricopeptide repeat domain 3)
- SRRM2 (serine/arginine repetitive matrix 2)
- RARS1 (arginyl-tRNA synthetase 1)
- HSPA5 (heat shock protein family A (Hsp70) member 5)
- DERA (deoxyribose-phosphate aldolase)
- SFXN1 (sideroflexin 1)
- ETNK1 (ethanolamine kinase 1)
- TNKS (tankyrase)
- ANKRD36 (ankyrin repeat domain 36)
- DCP2 (decapping mRNA 2)
- SNX14 (sorting nexin 14)
- WAC (WW domain containing adaptor with coiled-coil)
- NFAT5 (nuclear factor of activated T cells 5)
- CANX (calnexin)
- TPR (translocated promoter region, nuclear basket protein)
- LUC7L2 (LUC7 like 2, pre-mRNA splicing factor)
- AAGAB (alpha and gamma adaptin binding protein)
- SS18 (SS18 subunit of BAF chromatin remodeling complex)
- CUL4B (cullin 4B)
- NR1D2 (nuclear receptor subfamily 1 group D member 2)
- AHCTF1 (AT-hook containing transcription factor 1)
- USP37 (ubiquitin specific peptidase 37)
- TCEA1 (transcription elongation factor A1)
- LUC7L3 (LUC7 like 3 pre-mRNA splicing factor)
- ZEB1 (zinc finger E-box binding homeobox 1)
- UBE3A (ubiquitin protein ligase E3A)
- ARRDC3 (arrestin domain containing 3)
- HNRNPA1 (heterogeneous nuclear ribonucleoprotein A1)
- ANP32B (acidic nuclear phosphoprotein 32 family member B)
- SKIC3 (SKI3 subunit of superkiller complex)
- MIS18BP1 (MIS18 binding protein 1)
- PRKRIP1 (PRKR interacting protein 1)
- GARS1 (glycyl-tRNA synthetase 1)
- WAPL (WAPL cohesin release factor)
- MIER1 (MIER1 transcriptional regulator)
- RIMKLB (ribosomal modification protein rimK like family member B)
- FLNB (filamin B)
- SBNO1 (strawberry notch homolog 1)
- HIPK1 (homeodomain interacting protein kinase 1)
- AKT3 (AKT serine/threonine kinase 3)
- DDB1 (damage specific DNA binding protein 1)
- RAB8B (RAB8B, member RAS oncogene family)
- RACGAP1 (Rac GTPase activating protein 1)
- PCMT1 (protein-L-isoaspartate (D-aspartate) O-methyltransferase)
- FAM168B (family with sequence similarity 168 member B)
- FAM117B (family with sequence similarity 117 member B)
- USP3 (ubiquitin specific peptidase 3)
- NGLY1 (N-glycanase 1)
- CEP70 (centrosomal protein 70)
- ATP13A3 (ATPase 13A3)
- FXR1 (FMR1 autosomal homolog 1)
- RSRC1 (arginine and serine rich coiled-coil 1)
- TNRC6B (trinucleotide repeat containing adaptor 6B)
- EEF1A1 (eukaryotic translation elongation factor 1 alpha 1)
- SSBP2 (single stranded DNA binding protein 2)
- RREB1 (ras responsive element binding protein 1)
- SF3B1 (splicing factor 3b subunit 1)
- RRAS2 (RAS related 2)
- PDIA3 (protein disulfide isomerase family A member 3)
- YAP1 (Yes1 associated transcriptional regulator)
- HSPA4 (heat shock protein family A (Hsp70) member 4)
- PDE10A (phosphodiesterase 10A)
- AUH (AU RNA binding methylglutaconyl-CoA hydratase)
- RBM26 (RNA binding motif protein 26)
- CBX1 (chromobox 1)
- TFG (trafficking from ER to golgi regulator)
- MRE11 (MRE11 double strand break repair nuclease)
- STT3B (STT3 oligosaccharyltransferase complex catalytic subunit B)
- UHMK1 (U2AF homology motif kinase 1)
- HMGN3 (high mobility group nucleosomal binding domain 3)
- SEPTIN2 (septin 2)
- EED (embryonic ectoderm development)
- TAF15 (TATA-box binding protein associated factor 15)
- RPRD1B (regulation of nuclear pre-mRNA domain containing 1B)
- TP53BP1 (tumor protein p53 binding protein 1)
- DNAJB11 (DnaJ heat shock protein family (Hsp40) member B11)
- ADAM17 (ADAM metallopeptidase domain 17)
- SEC63 (SEC63 protein translocation regulator)

Decreased expression (100):
- GAPDH (glyceraldehyde-3-phosphate dehydrogenase)
- VIM (vimentin)
- TMSB10 (thymosin beta 10)
- CD44 (CD44 molecule (IN blood group))
- PTMA (prothymosin alpha)
- LOC112694756 (uncharaterized LOC112694756)
- PHLDB2 (pleckstrin homology like domain family B member 2)
- GNAS (GNAS complex locus)
- FMNL2 (formin like 2)
- PNRC1 (proline rich nuclear receptor coactivator 1)
- UBC (ubiquitin C)
- ANGPTL4 (angiopoietin like 4)
- ZC3HAV1 (zinc finger CCCH-type containing, antiviral 1)
- TPT1 (tumor protein, translationally-controlled 1)
- PRKCA (protein kinase C alpha)
- UBB (ubiquitin B)
- PITPNC1 (phosphatidylinositol transfer protein cytoplasmic 1)
- BASP1 (brain abundant membrane attached signal protein 1)
- BPTF (bromodomain PHD finger transcription factor)
- ZBTB20 (zinc finger and BTB domain containing 20)
- IGF2 (insulin like growth factor 2)
- HMGA2 (high mobility group AT-hook 2)
- OSMR (oncostatin M receptor)
- SAMD4A (sterile alpha motif domain containing 4A)
- TPM4 (tropomyosin 4)
- LPP (LIM domain containing preferred translocation partner in lipoma)
- SH3KBP1 (SH3 domain containing kinase binding protein 1)
- ZMYND8 (zinc finger MYND-type containing 8)
- PKM (pyruvate kinase M1/2)
- POTEF (POTE ankyrin domain family member F)
- ACTG1 (actin gamma 1)
- SQSTM1 (sequestosome 1)
- LDHA (lactate dehydrogenase A)
- MAP3K20 (mitogen-activated protein kinase kinase kinase 20)
- PLOD2 (procollagen-lysine,2-oxoglutarate 5-dioxygenase 2)
- ATXN1 (ataxin 1)
- MED13 (mediator complex subunit 13)
- PALM2AKAP2 (PALM2 and AKAP2 fusion)
- SERPINE2 (serpin family E member 2)
- AKAP12 (A-kinase anchoring protein 12)
- EFNA5 (ephrin A5)
- SVIL (supervillin)
- NF1 (neurofibromin 1)
- ABL2 (ABL proto-oncogene 2, non-receptor tyrosine kinase)
- TBC1D8 (TBC1 domain family member 8)
- B2M (beta-2-microglobulin)
- ARPC2 (actin related protein 2/3 complex subunit 2)
- TOP2A (DNA topoisomerase II alpha)
- RPLP1 (ribosomal protein lateral stalk subunit P1)
- ERC2 (ELKS/RAB6-interacting/CAST family member 2)
- YBX3 (Y-box binding protein 3)
- ANXA2 (annexin A2)
- ITGA2 (integrin subunit alpha 2)
- PTK2 (protein tyrosine kinase 2)
- EGR1 (early growth response 1)
- AKAP13 (A-kinase anchoring protein 13)
- RIGI (RNA sensor RIG-I)
- CAVIN1 (caveolae associated protein 1)
- TUBB4B (tubulin beta 4B class IVb)
- RPS8 (ribosomal protein S8)
- AP2B1 (adaptor related protein complex 2 subunit beta 1)
- RNF213 (ring finger protein 213)
- NFE2L2 (NFE2 like bZIP transcription factor 2)
- S100A10 (S100 calcium binding protein A10)
- S100A9 (S100 calcium binding protein A9)
- CCNI (cyclin I)
- NIPBL (NIPBL cohesin loading factor)
- NT5E (5'-nucleotidase ecto)
- CD55 (CD55 molecule (Cromer blood group))
- TANC2 (tetratricopeptide repeat, ankyrin repeat and coiled-coil containing 2)
- CLIP1 (CAP-Gly domain containing linker protein 1)
- MARCKS (myristoylated alanine rich protein kinase C substrate)
- SERPINE1 (serpin family E member 1)
- SETX (senataxin)
- FTL (ferritin light chain)
- ZBTB7A (zinc finger and BTB domain containing 7A)
- FER (FER tyrosine kinase)
- NUCKS1 (nuclear casein kinase and cyclin dependent kinase substrate 1)
- MBD5 (methyl-CpG binding domain protein 5)
- EGFR (epidermal growth factor receptor)
- RPLP0 (ribosomal protein lateral stalk subunit P0)
- MYO9A (myosin IXA)
- RRBP1 (ribosome binding protein 1)
- AKAP9 (A-kinase anchoring protein 9)
- DST (dystonin)
- SIPA1L3 (signal induced proliferation associated 1 like 3)
- INTS6 (integrator complex subunit 6)
- NALCN (sodium leak channel, non-selective)
- CDK6 (cyclin dependent kinase 6)
- RPS20 (ribosomal protein S20)
- MTHFD1L (methylenetetrahydrofolate dehydrogenase (NADP+ dependent) 1 like)
- ANKRD28 (ankyrin repeat domain 28)
- DPYD (dihydropyrimidine dehydrogenase)
- BZW1 (basic leucine zipper and W2 domains 1)
- RPS14 (ribosomal protein S14)
- NUFIP2 (nuclear FMR1 interacting protein 2)
- SCAPER (S-phase cyclin A associated protein in the ER)
- MT1X (metallothionein 1X)
- GBE1 (1,4-alpha-glucan branching enzyme 1)
- MT2A (metallothionein 2A)
